Organism: Homo sapiens
Source: DSigDB
Evidence: expression signature from Connectivity Map microarrays

Down in HL60 cells (2):
- PPP3R1 (protein phosphatase 3 regulatory subunit B, alpha)
- TAF15 (TATA-box binding protein associated factor 15)

Up in HL60 cells (1):
- MAT2A (methionine adenosyltransferase 2A)

Compound: carbenoxolone
